Organism: Homo sapiens
Source: Harmonizome dataset Carcinogenome Chemical Perturbation Carcinogenicity Signatures
Set type: small molecule perturbation
Association: gene-small molecule perturbation associations by differential expression of gene following small molecule perturbation
Measurement: gene expression by L1000 assay

Increased expression (7):
- ZNF586 (zinc finger protein 586)
- CNRIP1 (cannabinoid receptor interacting protein 1)
- PEX11A (peroxisomal biogenesis factor 11 alpha)
- MAP7 (microtubule associated protein 7)
- MAST2 (microtubule associated serine/threonine kinase 2)
- SNAP25 (synaptosome associated protein 25)
- DFFA (DNA fragmentation factor subunit alpha)

Decreased expression (1):
- NGRN (neugrin, neurite outgrowth associated)

Gene list: CRCGN016_MCF10A.TP53.M_24H:H22
2,2-bis(bromomethyl)-1,3-pro?panediol, technical grade 102.05 um perturbation at 24 h in MCF10A.TP53.M (Carcinogenome)
